Gene set: MAN2C1
Species: Homo sapiens
Database: Harmonizome dataset CM4AI KOLF21J CRISPRi Gene Perturbation Atlas
Description: mannosidase, alpha, class 2C, member 1.  (NCBI Entrez Gene Database, 4123)
Set type: gene perturbation
Association: gene-gene perturbation associations by differential expression of gene A following perturbation of gene B
Measurement: gene expression by RNA-seq

Increased expression (236):
CFHR5, FGL1, UGT1A8, UNC13C, ABHD16B, NCF1, CASP4, TNFSF14, IL5RA, KCNJ1, ARHGAP36, FGL2, TEX13B, SPATA31A6, LURAP1L, ALB, NAPSA, CEMP1, NR1H4, GPR55, POM121C, SLC26A9, FCGR1A, CD19, TLX3,
GABRA6, BFSP2, ATOH7, PTGS1, TBC1D3, MRC1, CSNK2A3, CHRNB3, NMUR2, SPAG8, SLC10A6, B3GNT6, S100A1, LRRIQ4, CIITA, DIRAS2, SHCBP1L, SLC39A4, FHL5, C16orf82, ARSI, GADL1, RPS6KA2, LGI1, ALDH8A1,
VCF1, MALRD1, PLCZ1, NEURL3, TMEM196, RAB36, ABCA8, GATA3, KL, PRG4, ASZ1, ASB11, C3AR1, GBP6, TEKTL1, LITAFD, CIBAR2, CLEC20A, GASK1B, GMCL2, INTS14, GNGT2, HAO1, MT4, LRRC73,
PGLYRP2, PTPRC, KLHL33, OR5H2, COX7A1, HDC, IL36G, OR2A1, CPNE6, ACR, GPR4, AMY1C, NXPE1, GAST, TACR2, CDK5R2, PIWIL1, SLC12A3, IFNL2, C1QTNF8, APOBEC4, RNF113B, SYVN1, OR8D4, NTRK1,
CATIP, SLC38A3, PCDHGB2, PDPR, ITGBL1, RGS13, LRTM2, ACSBG1, FGR, DES, CLPB, ACKR3, LPAR5, OR13A1, APOD, LHX2, PRSS54, TAT, ABHD17C, CPSF4L, HLA-DQA1, FSHR, SIRPG, VWA7, FBXL22,
DNTT, CYP26B1, HRCT1, KIAA1210, NGB, TRIM55, SMIM23, CYP1A1, KLF1, HAVCR1, MTIF2, SLC6A12, CPA4, MAB21L3, FAM25G, FCAR, GREM1, TTC36, RIIAD1, CIB3, DMRTC1, TMEM156, GPATCH2, SNTN, PUS7,
GCNT3, NPR3, TMEM52B, TAF5L, OR52N4, GALNT5, OR4M2, GPR179, AHSG, TUBAL3, PCDHAC2, SPTA1, CHST5, IGSF11, ADGRF1, APOL5, PPEF2, NAT16, DEFB136, PAGE2B, TRPM5, TRIM7, PPP1R27, PLA2G2C, FREM3,
PRSS53, DAB2, CFAP100, MIXL1, TRAPPC8, SEC23A, GAMT, PXYLP1, LYRM7, TINF2, HTR6, KLF7, RHOJ, BICRA, ZNF470, BLOC1S1, TIMM23B, PRLR, SLFN13, TRIML2, ROR1, HCN4, PDPN, FASTKD3, GRK4,
TACC3, SMYD2, DOCK3, BUD23, TEX29, FAM13C, STPG2, CSK, NEU1, ANO1, MYRFL, HDAC3, SUMF2, CDH1, MLIP, ATF2, TFDP2, NFU1, GARNL3, BOP1, U2SURP, ZNF665, QTGAL, ZDHHC3, BRAP,
ZNF792, TMTC1, PRPF4, UNC13A, KNL1, RNF182, PAQR3, FGF13, GLIPR2, TMEM232, MTRF1

Decreased expression (102):
- SMPD4 (sphingomyelin phosphodiesterase 4)
- MASP2 (MBL associated serine protease 2)
- MMP19 (matrix metallopeptidase 19)
- HSD17B8 (hydroxysteroid 17-beta dehydrogenase 8)
- BRMS1 (BRMS1 transcriptional repressor and anoikis regulator)
- ZNF563 (zinc finger protein 563)
- HSP90AB1 (heat shock protein 90 alpha family class B member 1)
- SULT1C2 (sulfotransferase family 1C member 2)
- TM6SF1 (transmembrane 6 superfamily member 1)
- PKHD1L1 (PKHD1 like 1)
- HSPB2 (heat shock protein family B (small) member 2)
- RASGRP4 (RAS guanyl releasing protein 4)
- NUTM1 (NUT midline carcinoma family member 1)
- MAN2C1 (mannosidase alpha class 2C member 1)
- MAP1A (microtubule associated protein 1A)
- XRCC2 (X-ray repair cross complementing 2)
- MYL11 (myosin light chain 11)
- THAP12 (THAP domain containing 12)
- RBPJL (recombination signal binding protein for immunoglobulin kappa J region like)
- SINHCAF (SIN3-HDAC complex associated factor)
- KLK7 (kallikrein related peptidase 7)
- ZNF70 (zinc finger protein 70)
- GAL3ST4 (galactose-3-O-sulfotransferase 4)
- TXN2 (thioredoxin 2)
- VPREB3 (V-set pre-B cell surrogate light chain 3)
- FABP7 (fatty acid binding protein 7)
- RGPD4 (RANBP2 like and GRIP domain containing 4)
- MOGAT3 (monoacylglycerol O-acyltransferase 3)
- TMEM121 (transmembrane protein 121)
- ASB12 (ankyrin repeat and SOCS box containing 12)
- LANCL3 (LanC like family member 3)
- FETUB (fetuin B)
- MAGIX (MAGI family member, X-linked)
- C9 (complement C9)
- COG2 (component of oligomeric golgi complex 2)
- CFAP73 (cilia and flagella associated protein 73)
- FAM3D (FAM3 metabolism regulating signaling molecule D)
- LRRD1 (leucine rich repeats and death domain containing 1)
- CX3CL1 (C-X3-C motif chemokine ligand 1)
- HCRTR1 (hypocretin receptor 1)
- C8orf48 (chromosome 8 open reading frame 48)
- IHO1 (interactor of HORMAD1 1)
- AMDHD1 (amidohydrolase domain containing 1)
- CALHM2 (calcium homeostasis modulator family member 2)
- LAIR1 (leukocyte associated immunoglobulin like receptor 1)
- PCDHGB1 (protocadherin gamma subfamily B, 1)
- SLCO2B1 (solute carrier organic anion transporter family member 2B1)
- LMOD3 (leiomodin 3)
- ADAM8 (ADAM metallopeptidase domain 8)
- THBD (thrombomodulin)
- SLITRK1 (SLIT and NTRK like family member 1)
- SLC22A13 (solute carrier family 22 member 13)
- ZBED6 (zinc finger BED-type containing 6)
- MRPL20 (mitochondrial ribosomal protein L20)
- NCAPH (non-SMC condensin I complex subunit H)
- KIF25 (kinesin family member 25)
- TIGD3 (tigger transposable element derived 3)
- TSGA10IP (testis specific 10 interacting protein)
- ADAM11 (ADAM metallopeptidase domain 11)
- ITPRID1 (ITPR interacting domain containing 1)
- LRWD1 (leucine rich repeats and WD repeat domain containing 1)
- MRPL17 (mitochondrial ribosomal protein L17)
- PVALB (parvalbumin)
- PITPNB (phosphatidylinositol transfer protein beta)
- CDC40 (cell division cycle 40)
- GRM6 (glutamate metabotropic receptor 6)
- BARX1 (BARX homeobox 1)
- ZNF597 (zinc finger protein 597)
- STARD5 (StAR related lipid transfer domain containing 5)
- TENT5C (terminal nucleotidyltransferase 5C)
- DNAH12 (dynein axonemal heavy chain 12)
- CDK5RAP1 (CDK5RAP1 mitochondrial tRNA methylthiotransferase)
- RAB29 (RAB29, member RAS oncogene family)
- MINPP1 (multiple inositol-polyphosphate phosphatase 1)
- ERCC8 (ERCC excision repair 8, CSA ubiquitin ligase complex subunit)
- CDH12 (cadherin 12)
- CFAP298 (cilia and flagella associated protein 298)
- CADM3 (cell adhesion molecule 3)
- PELI1 (pellino E3 ubiquitin protein ligase 1)
- ACOT9 (acyl-CoA thioesterase 9)
- GNAT2 (G protein subunit alpha transducin 2)
- DUSP28 (dual specificity phosphatase 28)
- P2RX7 (purinergic receptor P2X 7)
- CCDC149 (coiled-coil domain containing 149)
- ALDH18A1 (aldehyde dehydrogenase 18 family member A1)
- PCDHB4 (protocadherin beta 4)
- AHCYL1 (adenosylhomocysteinase like 1)
- POPDC1 (popeye domain cAMP effector 1)
- ZZZ3 (zinc finger ZZ-type containing 3)
- RAB40A (RAB40A, member RAS oncogene family)
- B3GALT2 (beta-1,3-galactosyltransferase 2)
- ZNF486 (zinc finger protein 486)
- TNS3 (tensin 3)
- ARAP1 (ArfGAP with RhoGAP domain, ankyrin repeat and PH domain 1)
- CYFIP1 (cytoplasmic FMR1 interacting protein 1)
- MAVS (mitochondrial antiviral signaling protein)
- ASB16 (ankyrin repeat and SOCS box containing 16)
- CAPN6 (calpain 6)
- RAB6B (RAB6B, member RAS oncogene family)
- TMA7 (translation machinery associated 7 homolog)
- MEI1 (meiotic double-stranded break formation protein 1)
- NFATC4 (nuclear factor of activated T cells 4)
